# Fluvastatin-94 mg/kg in Corn Oil-Rat-Skeletal muscle-5d

Organism: Rattus norvegicus
Source: Enrichr library DrugMatrix
Set type: genes differentially expressed in rat or human cells and tissues after a compound
Resource: https://ntp.niehs.nih.gov/drugmatrix/

Up-regulated or higher (299):
Abcf1, Abcf2, Abra, Abtb1, Acadl, Acadvl, Acsl4, Actn3, Adhfe1, Auh, Aldh6a1, Ampd1, Arl8b, Arrdc2, Atosa, Bag2, Bag3, Bag6, Bcap31, Bri3, Btf3, C17h6orf62-ps1, C1qbp, Cblb, Ccdc47,
Cd36, Cd63, Cdc42, Cdkn1a, Cdv3l1, Cebpd, Cep85, Chac1, Ckm, Clk4, Clpx, Clta, Clu, Cnppd1, Copb2, Cops2, Cops4, Cox6a2, Cpd, Cpt1b, Creg1, Creld1, Crot, Cryab, Csde1,
Csrp3, Ctsd, Ctsf, Cul3, Ddit4l, Ddx1, Decr1, Dgat2, Diaph1, Dnaja2, Ece1, Eef1b2, Eif2s1, Eif3a, Eif3g, Eif4ebp1, Eif5b-ps1, Emc3, Etf1, Exosc5, Ezh1, Fabp1, Fabp2, Fabp4, Fxr2,
Fyco1, Gbe1, Glul, Golga4, Gpnmb, Gpx3, Gstp1, Gyg1, Hadhb, Hbp1, Hectd1, Herpud1, Hibadh, Hnrnpa1, Hnrnpm, Hrc, Hspa8, Hspb8, Hspe1, Ikzf5, Il15, Ipo13, Ipo4, Ipo7, Ivd,
Kank1, Kcna2, Klf15, Klf9, Klhl41, Kpna3, Lamp1, Lmod2, LOC100125365, LOC120101643, Maf1, Marchf6, Mcee, Med25, Mllt3, Mlycd, Mrpl41, Mrpl9, Mrps23, Mrps35, Msrb1, Mtdh, Mustn1, Mybpc2, Myl11,
Mylk2, Myot, Mypn, Nap1l1, Nedd4, Nedd4l, Nfe2l1, Nfe2l2, Cbfb, Nit1, Nnt, Nob1, Nol3, Nomo1, Nploc4, Npm1, Nrbp2, Nsmce1, Nudt4, Nudt7, Numa1, Oas1k, Obscn, Oser1, Osgin1,
Pacc1, Pacsin3, Pde4dip, Pdk2, Pdk4, Pdlim3, Pecr, Per1, Pfdn2, Pfkm, Pgap6, Phlda3, Phospho1, Pik3ip1, Pitrm1, Pkig, Plaa, Plec, Pmpca, Pnpla2, Pnrc1, Polr1b, Ppfibp1, Ppm1b, Ppp1cb,
Ppp1r3c, Prdx1, Psma1, Psma4, Psma5, Psma6, Psmb2, Psmb3, Psmb4, Psmb7, Psmc1, Psmc2, Psmc4, Psmc5, Psmd11, Psmd12, Psmd13, Psmd2, Psmd3, Psmd4, Psmd6, Psme4, Ptp4a3, Rab11b, Rab21,
Rack1, Rad23b, Ranbp9, Rbis, Rbm39, Rere, Retreg1, Rex1bd, Rfx7, RGD1561181, Rheb, Rmnd5a, Rnf139, Rpl10, Rpl10a, Rpl12, Rpl23, Rpl32, Rpl39, Rps11, Rps15, Rps17, Rps19, Rps20, Rps3a,
Rps6, Rps8, Rpsa, Rrp7a, Rsl1d1, Rtn2, Ryr3, Sar1b, Scnm1, Selenbp1, Selenow, Sesn1, Sf3b2, Sfr1, Sgcb, Slc12a2, Slc25a33, Slc2a4, Slc7a6, Smtnl2, Son, Sorbs1, Spcs3, Spsb1, Srp68,
Sult1a1, Dst, Sypl1, Tcp1, Tcp11l2, Thada, Tln2, Tmed10, Tmem38b, Tmem82, Tmt1a, Tnni2, Tns1, Tob2, Tor1aip1, Tpt1, Trim27, Trim28, Trim63, Tsc22d1, Tspan8, Ttc1, Tubb4b, Txlnb, Txn1,
Txnip, Ube2b, Ube2g1, Ube2g2, Ubqln1, Uckl1, Ucp3, Ugp2, Use1, Usp14, Usp2, Usp3, Vdac2, Vezt, Vmp1, Vps45, Vps51, Wbp1l, Wbp2, Ybx3, Ypel3, Zc3h15-ps3, Zfp598, Zwint

Down-regulated or lower (300):
Acot13, Acta1, Acta2, Actn2, Adora3, Agl, Ahdc1, Akr1b1, Akt1, Alkbh3, Anapc5, Ankrd9, Anxa1, Anxa5, Ap1s2, Arid2, Arl6ip5, Atp1b1, Atp5f1a, Atp5f1c, Atp5f1d, Atp5mc1, Atp5mc2, Atp5mc3, Atp5mf,
Atp5pb, Atp5po, Babam2, Banf1, Bckdhb, Bckdk, Bin1, Bnip1, Bola3, Bpgm, Bpnt1, Bsg, Btbd1, Bzw1, Bzw2, Ca3, Cacna2d1, Cacng1, Calm2, Calm3, Casq1, Cav1, Cav3, Ccng1, Cdh13,
Cdkn1c, Cep19, Cfl1, Chchd3, Cisd1, Coa5, Col14a1, Col1a1, Col4a1, Col5a1, Col5a3, Col6a1, Col6a3, Coq3, Coq7, Cox10, Cox14, Cox5a, Cox7b, Cox8b, Cs, Cxxc5, Cycs, Dffa, Dhrs11,
Dhrs7c, Dlat, Dnajc15, Dnpep, Dscc1, Dstn, Dusp7, Dync1i2, Dynlt3, Dyrk2, Eef1g, Eef2, Egln1, Ehd2, Eif4e2, Eln, Etfb, Fam89b, Fbxw5, Fh, Fhl1, Fitm1, Flna, Fmc1, Fuom,
G0s2, Gadd45gip1, Gamt, Glod5, Gpc1, Guk1, Habp4, Hacd1, Hadh, Hcfc1r1, Hhatl, Hmgn3, Hnrnpk, Hopx, Hspa5, Hspb6, Htra1, Idh3a, Idh3g, Igfbp5, Immt, Iqsec2, Isca1, Itgb1bp2, Kat2b,
Kiaa1191, Kmt5a, Lamtor1, Ldb3, Ldha, Ldhal1, Ldhb, Lgals1, Lmcd1, LOC685883, LOC690109, Lrrfip1, Ltbp4, Luc7l2, Macrod1, Mavs, Mbd3, Mdh1, Mdh2, Me1, Memo1, Mfap5, Mfn2, Mgp, Micos10,
Mims1, Mlip, Mpc1, Mrpl11, Mrpl15, Mrpl16, Mrpl18, Mrpl27, Mrpl28, Mrpl42, Mrpl45, Mrps12, Mrps16, Mrps24, Mtch2, Myadm, Mybpc1, Mybph, Myl3, Nap1l4, Ndufa10l1, Ndufa3, Ndufa5, Ndufaf8, Ndufb10,
Ndufb11, Ndufb5, Ndufb7, Ndufb8, Ndufs2, Ndufs7, Ndufv2, Nexn, Nlgn2, Nme2, Nrep, Ntmt1, Ola1, Ostf1, Park7, Pcolce, Pdlim1, Pfdn1, Pgam1, Pgk1, Pgp, Phkg1, Phpt1, Plekhb2, Plpp3,
Pmp22, Pole4, Popdc1, Popdc2, Postn, Ppa1, Ppp2r5c, Ppp3r1, Prdx2, Prkar2a, Prph, Prxl2b, Psme1, Psme2, Rangrf, Rgs5, Rhoc, Rnf7, Rnpep, Rpl6, Rrad, Rtl8a, Rxrg, S100a16, Samm50,
Sdhb, Sdhd, Selenof, Serbp1, Serf2, Sert1, Sh3bgr, Slc16a3, Slc25a3, Slc25a4, Slc37a4, Slc4a1ap, Smarcd3, Smim7, Smpd1, Snrnp27, Snrpb, Snx3, Sod2, Sparc, Sparcl1, Spop, Stac3, Stbd1, Suclg1,
Tacr1, Tagln, Tagln2, Tceal9, Tfrc, Thap4, Tigar, Timm10, Timm17a, Timm21, Timm23, Tjap1, Tle5, Tmem109, Tmem11, Tmem126a, Tmem134, Tmem14c, Tmem256, Tmem50b, Tmem65, Tmod4, Tmpo, Tomm22, Tpcn1,
Tpm1, Tpm2, Tpm4, Tppp3, Trak1, Trak2, Trim35, Trim72, Tsc22d4, Tspan12, Ttc19, Uba2, Ube2f, Uqcc2, Uqcrc2, Uqcrh, Vegfa, Vim, Wdr1, Wdr83os, Wsb2, Ywhag, Ywhah, Zfand6, Zmat2
